PHORBOL ESTER
Rattus norvegicus, PTMsigDB

Category: sites that change under a treatment, curated by PhosphoSitePlus

Proteins with sites that go up (25):
- Atp1a1 (ATPase Na+/K+ transporting subunit alpha 1): S16 up; S23 up; PMID 11137859, 10933807, 16338965, 20841356, 12905033, 10940309
- Bad (BCL2-associated agonist of cell death): S113 up; PMID 11978789, 12427737
- Cckar (cholecystokinin A receptor): S260 up; S264 up; PMID 9203622, 11078715
- Creb1 (cAMP responsive element binding protein 1): S133 up; PMID 8688081, 11907026, 18378685
- Gap43 (growth associated protein 43): S41 up; PMID 1533624, 9349568, 8263528, 11124896, 1834809
- Gja1 (gap junction protein, alpha 1): S368 up; S262 up; S369 up; PMID 10871288, 24654232, 25262337, 14702389, 18086922, 12697837
- Gria1 (glutamate ionotropic receptor AMPA type subunit 1): S849 up; PMID 8663994, 9405465
- Gria2 (glutamate ionotropic receptor AMPA type subunit 2): S880 up; PMID 11466413, 12930798, 11007883, 11640921, 16055064, 10856222 and 2 more
- Grin1 (glutamate ionotropic receptor NMDA type subunit 1): S890 up; PMID 9030583, 11158244
- Irs1 (insulin receptor substrate 1): S307 up; S357 up; PMID 17446166, 16574739, 18285345, 18725197
- Kidins220 (kinase D-interacting substrate 220): S918 up; PMID 15096499, 10998417
- Mapk1 (mitogen activated protein kinase 1): T183 up; Y185 up; PMID 16699171, 17240116, 15855657, 10605028, 18378685, 10550326
- Mapk3 (mitogen activated protein kinase 3): T203 up; Y205 up; PMID 16699171, 17240116, 15855657, 10605028, 18378685
- P30009: S152 up; S156 up
- Pld1 (phospholipase D1): S2 up; T147 up; S561 up; PMID 10788479, 10441128, 12429840
- Ppp1r14a (protein phosphatase 1, regulatory (inhibitor) subunit 14A): T38 up; PMID 15823093, 15814590
- Prkcd (protein kinase C, delta): T505 up; Y311 up; PMID 14970215, 16361709, 18378685, 16236821
- Prkd1 (protein kinase D1): S916 up; S744 up; S748 up; PMID 11245610, 16651260, 12057008, 17306383, 18378685, 11410586
- Ptk2 (protein tyrosine kinase 2): S913 up; PMID 16373587, 17240116
- Rps6ka1 (ribosomal protein S6 kinase A1): S380 up; T573 up; PMID 11978789, 9430688, 18378685
- Snap25 (synaptosome associated protein 25): S187 up; PMID 12459461, 8662851, 12164783, 16978778, 10965039, 26721188
- Stxbp1 (syntaxin binding protein 1): S313 up; PMID 12950453, 12519779
- Th (tyrosine hydroxylase): S31 up; PMID 1672315, 1973163, 1347949
- Tnni3 (troponin I3, cardiac type): S23 up; S24 up; PMID 8798526, 16236710
- Trpv1 (transient receptor potential cation channel, subfamily V, member 1): S502 up; S800 up; PMID 11884385, 18495351, 18001466
